VTI1B
Homo sapiens, Harmonizome dataset CM4AI KOLF21J CRISPRi Gene Perturbation Atlas

vesicle transport through interaction with t-SNAREs 1B.  (NCBI Entrez Gene Database, 10490)

Set type: gene perturbation
Association: gene-gene perturbation associations by differential expression of gene A following perturbation of gene B
Measurement: gene expression by RNA-seq

Increased expression (189):
IFITM10, TRPV6, C12orf71, TRIM74, HCRTR2, ASB10, SKOR2, GSTM5, SH2D7, RASSF10, PNMA5, PDYN, GFRA4, TRIM17, HEATR9, SLC46A2, SERPINA11, OR13C3, GNAT3, PIGP, TRAF3IP3, LPO, SPINT4, MNX1, ISLR2,
CD22, GPT, FGF6, ERAP2, GSTT2, CYP27B1, LGALS4, BFSP2, S100A5, KCNE1, UMODL1, ABCC9, ENPP6, SLC6A18, TMEM40, ACSL5, IFIT1B, SPRR2A, MYH6, MCHR2, PTH1R, CBARP, CBLIF, DIPK1C, ODAPH,
H3C14, C17orf114, PNMA6E, SPEGNB, PNMA6F, WNT16, MOV10L1, HAL, NRN1, TAS2R5, FPR2, IZUMO4, KLHL33, PRB4, CLDN5, CACNA1S, BHLHA9, TPTE, GSC, CACNG2, ATP2B3, SBSN, TACR2, BARX1, ACKR5,
ADAM20, SLC36A3, KLK11, P2RX1, PCDH12, COL17A1, ODF4, CBX8, CD248, APOC4, APOC2, CPA4, KRT222, KLHL1, EDN3, CLIC5, GNA15, SPZ1, FBXO47, EGR3, SHOX2, RLF, GOLGA8T, C22orf31, CCDC78,
CLEC18B, C10orf105, ITGA8, GPR146, FAIM2, EFCC1, LGALS14, QRFP, PGR, SCNN1D, ZC3H12D, LRRC15, PCDHGB4, SLC25A52, FITM1, LRRC38, SLX1A, EPX, PSMA8, HEMGN, DBX2, BPIFC, SLITRK1, FGF10, DMRTC1B,
CHAT, ZPLD1, NAT16, PADI1, ACKR2, WDR72, ALOX15B, OR10G4, EPOP, MAMLD1, DCAF1, METTL2B, LBH, C15orf61, MATCAP1, TRMT10B, RABL6, DHX40, MTUS2, TRIP11, WFDC10B, NWD1, LCN10, TEX12, CITED1,
HOMER2, SPATA9, ZNF331, SYNC, NHLRC1, DPPA3, RBX1, SLC30A1, RAB1B, ARHGEF2, RRAS, EIF3K, PLBD2, TRIML2, SH2D2A, ZNF184, HPSE2, SLMAP, CSNK1D, MAP3K14, MCF2L2, SARS1, SYT14, IKZF5, SP3,
PMM1, RBM4, FAM221A, GJA1, ZFP57, CCDC178, POLDIP2, NDUFB11, MYRIP, APOBEC3B, GSE1, CSNK2A2, SCO2, MIF

Decreased expression (96):
ATG14, MAPK1IP1L, NHSL1, CALY, TNFRSF1B, PRDM2, RAI2, H3-3B, DGKI, AP5S1, EFHD2, FGF9, MEI1, CRYGB, NT5E, CYP26A1, KLLN, MYL3, ALDH8A1, NPIPA6, SH2D6, PCDHB4, CFAP141, KASH5, PNLIPRP2,
CD70, CLDN23, KLRF1, CIROZ, AMBP, CPED1, FAM3D, LURAP1L, EBI3, FXYD2, PSD2, HSPA1L, CCNI2, RNF121, RAD51AP2, CEND1, LCNL1, EPHA3, CAMK2B, EBF3, CELA2B, CFDP1, GJC2, TTC29, BAG2,
MAGEA4, TMPRSS11D, FHL2, VTI1B, EFNB3, TMOD1, SH2D5, ZNF19, HINT3, CD177, FXR1, MMS22L, EHMT2, LHFPL4, C19orf44, TENT4B, CDK8, NGEF, ERLIN2, FAM78A, RBPJL, IRAG1, ZNF221, SLC13A5, FSCN3,
CASP3, FHIP2A, PHKA1, ZNF790, TPT1, COL16A1, KLRG2, ADAMTS20, SDR42E1, SYNPO, NES, CNNM3, FN1, APOOL, TUBA1B, TULP3, TANK, NT5C3A, RGMA, RIPPLY3, SF3A2
